Organism: Homo sapiens
Source: Harmonizome dataset Tahoe Therapeutics Tahoe 100M Perturbation Atlas
Set type: drug perturbation
Association: gene-drug perturbation associations by differential expression of gene following drug perturbation
Measurement: gene expression by RNA-seq

Increased expression (100):
CXCL8, CDH13, ERRFI1, SPTBN1, MYO1E, HYCC1, EGFR, VCL, ENO1, WSB1, NRXN3, TXNRD1, AHNAK, MKLN1, ZNF207, MLEC, ABL2, XRN1, PTBP2, GOLGA4, RPL37A, MORF4L2, OSBPL9, EZR, RPS12,
GRB10, COL6A3, DYNC1LI2, NAV2, EIF3A, DDX60L, JMJD1C, TENT2, IGFBP3, PGK1, FNBP1L, ANTXR2, RNF145, NCOR1, TMEM158, FN1, ABLIM3, NAP1L1, PAG1, LMO7, SH3KBP1, ANXA5, FRMD6, ACTN4, TANC2,
DST, GARS1, PPP2CB, PRMT2, MED13L, ASH1L, ETS1, SPATS2L, GPC6, EIF2S3, MXI1, EIF2AK2, DNM1L, ACTN1, ITGA2, RSRC2, IBTK, ATP1B1, RIOK3, ZFP36L1, ASPH, RTN4, FAM13A, HSP90AB1, MAP4K4,
VMP1, MYOF, FCHSD2, MACF1, RPS13, GPATCH2L, QKI, SQSTM1, CSNK1G3, CD9, KDM3A, SERPINE2, RTN3, NR3C1, SND1, IFIH1, USO1, LIFR, HELZ, PRKCSH, MARCKS, HIPK2, MYO10, MBNL2, ROBO1

Decreased expression (100):
GAPDH, MT2A, B2M, TGFBI, HLA-B, SPARC, HSP90B1, CALM2, HDLBP, VEGFA, LDHA, SRSF11, LRRFIP1, COL6A1, RNF24, SDC4, NAMPT, MAP1B, CALR, HNRNPA2B1, SERPINE1, SMYD3, IARS1, POTEF, ARL6IP1,
RAB10, MAML2, P4HA1, EIF1, DNAJC5, CYP1B1, HMGA2, H3-3B, UGP2, SKIC3, RPS21, ITFG1, FUS, LGALS1, TIMP3, ACTR2, RSF1, PPFIBP1, CD44, RRBP1, RPL18, GCC2, MEF2A, GNAS, MTPN,
ITCH, GFPT2, KMT2E, NUP58, CDK13, AP2B1, PDIA4, THRAP3, SRPK2, PPP1R12A, BNIP3L, TRIP12, PDE4D, MMP2, CUL3, PGAP1, DKK3, BDP1, RUNX1, HMGB1, PKM, BSG, SF3B2, COL5A1, HP1BP3,
UQCRB, PDIA3, ROBO2, SETD5, SEM1, SF3B1, IGFBP7, TCF25, TMSB4X, CTDSPL2, S100A10, ANKRD33B, SMG1, NFIX, UTY, TAF1D, CKAP5, CIRSR, TPM2, GOLGB1, RPS14, GPR107, UBE2K, ERP44, HDAC8

Gene set: Hesperidin_SW 1088
Hesperidin perturbation in SW 1088 cell line (Tahoe Therapeutics)
